H-89
Homo sapiens, DSigDB

Evidence: expression signature from Connectivity Map microarrays

Down in MCF7 cells (2):
RAB2A, TWF1

Up in MCF7 cells (1):
AP1S1

Down in PC3 cells (60):
- ARFGEF1 (ARF guanine nucleotide exchange factor 1)
- TMEM230 (transmembrane protein 230)
- EIF2S3 (eukaryotic translation initiation factor 2 subunit gamma)
- RBFOX2 (RNA binding fox-1 homolog 2)
- GLTP (glycolipid transfer protein)
- POLR2J4 (RNA polymerase II subunit J4 (pseudogene))
- LDLR (low density lipoprotein receptor)
- FKBP1A (FKBP prolyl isomerase 1A)
- DIMT1 (DIM1 rRNA methyltransferase and ribosome maturation factor)
- FOXO3B (forkhead box O3B)
- TAGLN2 (transgelin 2)
- MPDU1 (mannose-P-dolichol utilization defect 1)
- ENO1 (enolase 1)
- ACTB (actin beta)
- PLEC (plectin)
- CLDN3 (claudin 3)
- DVL3 (dishevelled segment polarity protein 3)
- NOTCH2 (notch receptor 2)
- FH (fumarate hydratase)
- NFYC (nuclear transcription factor Y subunit gamma)
- RRM1 (ribonucleotide reductase catalytic subunit M1)
- AP1S1 (adaptor related protein complex 1 subunit sigma 1)
- HSP90AB1 (heat shock protein 90 alpha family class B member 1)
- ACOT7 (acyl-CoA thioesterase 7)
- RAC2 (Rac family small GTPase 2)
- PPIF (peptidylprolyl isomerase F)
- EIF5A (eukaryotic translation initiation factor 5A)
- UPK3BL1 (uroplakin 3B like 1)
- ITGB4 (integrin subunit beta 4)
- POLR2J3 (RNA polymerase II subunit J3)
- POLR2J2 (RNA polymerase II subunit J2)
- POLR2E (RNA polymerase II, I and III subunit E)
- YIPF5 (Yip1 domain family member 5)
- CLPTM1 (CLPTM1 regulator of GABA type A receptor forward trafficking)
- RNF126 (ring finger protein 126)
- VAMP3 (vesicle associated membrane protein 3)
- PLAU (plasminogen activator, urokinase)
- F2RL1 (F2R like trypsin receptor 1)
- PSENEN (presenilin enhancer, gamma-secretase subunit)
- CRK (CRK proto-oncogene, adaptor protein)
- DDA1 (DET1 and DDB1 associated 1)
- TUG1 (taurine up-regulated 1)
- LSM4 (LSM4 homolog, U6 small nuclear RNA and mRNA degradation associated)
- GAPDH (glyceraldehyde-3-phosphate dehydrogenase)
- MED6 (mediator complex subunit 6)
- TMED2 (transmembrane p24 trafficking protein 2)
- ARPC4 (actin related protein 2/3 complex subunit 4)
- UBE2M (ubiquitin conjugating enzyme E2 M)
- GNL3L (G protein nucleolar 3 like)
- SIGMAR1 (sigma receptor chaperone 1)
- ERG28 (ergosterol biosynthesis 28 homolog)
- DEGS1 (delta 4-desaturase, sphingolipid 1)
- TFAP2A (transcription factor AP-2 alpha)
- GDI2 (GDP dissociation inhibitor 2)
- STIP1 (stress induced phosphoprotein 1)
- GATAD1 (GATA zinc finger domain containing 1)
- YWHAE (tyrosine 3-monooxygenase/tryptophan 5-monooxygenase activation protein epsilon)
- MRPS18A (mitochondrial ribosomal protein S18A)
- FOXO3 (forkhead box O3)
- GDE1 (glycerophosphodiester phosphodiesterase 1)

Up in PC3 cells (4):
BLTP2 TBL1X LINC00273 RAD23B
